Organism: Homo sapiens
Source: Enrichr library Proteomics Drug Atlas 2023
Set type: proteins whose abundance changes after treatment with a compound
Resource: https://www.nature.com/articles/s41587-022-01539-0

Up-regulated or higher (144):
ABCC9 ADGRA3 AK2 AKT1S1 ALKBH7 ALMS1 ANAPC11 ANKRD10 ANKS6 AP4S1 ARG2 ARL6IP6 ATMIN ATP6V1F ATP7B ATXN1L B4GALNT1 BAG3 BLOC1S3 BRD7 CABLES1 CAPN6 CAPZB CCDC15 CD58
CEP152 CES2 CFAP58 CHCHD4 CLTA CLTB CMC2 COA6 COL5A1 COX19 CRPPA CSNK1G3 DDA1 DIABLO DOHH DOLK DSTYK DUSP5 E2F2 ENOX2 FAM110A FKBP14 FUBP1 GATC GCH1
GKAP1 HAUS7 IGBP1 IKBKG IL17RA KIAA1586 LMO4 LYSMD2 MAP2K5 MARK4 MBP MCPH1 METTL22 METTL26 MEX3C MIGA2 MIS12 MPZL2 MSLN MSX1 NDEL1 NFU1 NPHP1 NUDT18 NUP62
OGFOD2 OSTF1 PARP16 PIGX PLA2G12A PLA2G4B PLEKHH2 POLR2I POLR3K POMT2 RAMAC RNF115 RNF126 RPE RPLP1 S100A5 SELENOW SFR1 SGCB SH2B3 SH2D3A SH3BP2 SKA3 SLC38A12 SMIM19
SNRNP35 SPOPL SPRTN SRCIN1 STMN2 SYNE1 SYNGR2 TACC3 TANK TBCEL TMEM106C TMEM205 TMEM40 TMPPE TOMM7 TXNDC15 UBE2E2 UBE2G1 UBL4A UBXN1 UROS VKORC1L1 WNT10B WSB1 XTBD1
YAE1 YAP1 ZBTB49 ZDHHC12 ZFP37 ZNF124 ZNF165 ZNF317 ZNF35 ZNF480 ZNF503 ZNF587 ZNF611 ZNF618 ZNF689 ZNF724 ZNRD2 ZWINT ZYX

Down-regulated or lower (144):
ABHD15, ABITRAM, ACTR1B, ADIRF, ALKBH5, ANKRD39, ARL5A, ASNSD1, ATP2C2, BAK1, BBS4, BPTF, BSG, CACNB3, CCDC158, CENPO, CIC, CLN3, CNOT7, COL6A3, CRADD, DCAF16, DCAF17, DDX60L, DENND11,
DENND3, DICER1, DTNB, ELK1, EMC4, EME1, ENTPD2, FAM241A, FAM53C, FBXL15, FBXW5, FGA, FGF19, GNG5, GPN2, HACD1, HELQ, HEXIM1, HLA-F, HOMER1, HS6ST1, IGFBP5, IL6ST, JAGN1, JMJD8,
JPT1, KCNAB1, KCTD18, KHK, KIAA0232, KRAS, LSM10, LYRM4, MCOLN3, MED26, MIB2, MKNK2, MKX, MLLT3, MLLT6, MPV17, MRPL30, MZT2A, NABP1, NABP2, NAXD, NEIL1, NLRX1, NRP1, ORMDL1,
OTUB2, PABPN1, PAFAH1B2, PBX3, PCYOX1L, PFDN1, PHF1, PIK3AP1, PIN1, PIP, PIP4P2, PLA2G6, PLAAT3, PLAUR, PLEC, PLEKHJ1, PPP2R3A, PRSS8, PSPH, PTGES, RAB27B, RAC2, RGS12, RMI2, RNFT2,
RNPEPL1, RPS23, RWDD2B, S100A2, S100A3, SELENOI, SERF2, SIGMAR1, SINHCAF, SLC25A15, SLC25A23, SLC25A4, SLC29A2, SMAD2, SMIM26, SNRPD1, SNX19, SP2, SPCS1, ST6GAL1, SUMO1, SUMO2, TIMM22, TIMM8A, TM7SF3,
TMEM222, TMSB10, TP53I11, TTC8, TTLL4, UPF3A, VAV1, VWA3B, YIF1B, YPEL5, ZFP30, ZNF320, ZNF431, ZNF484, ZNF496, ZNF627, ZNF707, ZNF776, ZNF805

Set: Vernakalant
